Gene set: PLK4 knockdown 96h A375
Species: Homo sapiens
Database: Enrichr library L1000 Kinase and GPCR Perturbations
Set type: genes differentially expressed after knockdown, knockout, mutation or overexpression of the named gene
Resource: https://clue.io/

Up-regulated or higher (300):
A4GNT, ABCC9, ABO, ACAP1, ACKR5, ACO2, ACTL7B, ADAM8, AKAP17A, ANKMY1, ANKRD53, ANKZF1, AP3B2, APLP1, AQR, ASCC1, ATP2B2, ATP5PO, AVPR2, AXIN1, B3GNT3, BAG1, BAG6, BCCIP, BTRC,
C2CD2, C8orf44, CACNA1E, CACNA2D1, CAMSAP2, CAPRIN2, CCN2, CDC16, CDC42BPB, CDKL1, CEBPD, CHAT, CHMP1B, CIAO3, CINP, CIRSR, CMKLR2, CNGB1, COLQ, CPNE1, CREB3L2, CSK, CTSL, CUL4B, CXXC4,
DACT1, DBF4B, DCUN1D2, DDX27, DDX46, DDX60, DIP2A, DIXDC1, DLGAP1, DMAC2L, DNAAF8, DNAJB9, DNAJC15, DOC2A, DOCK3, DRC3, DSG1, DTWD1, EEF1A1, EGFL7, EIF2AK1, EIF2S3, EIF3M, ELOC, EMID1,
ENTREP2, EPB41L4A, ERCC1, ERG, ETAA1, ETV3, EXOC7, EXPH5, FAM106A, FAM215A, FAM32A, FARSA, FBXW10B, FGF5, FGFR3, FICD, GABRA4, GAS8-AS1, GCC1, GDNF, GLI2, GLP1R, GLUD2, GNAT2, GOLGA5,
GPER1, GPR132, GPR63, GPR75, GPR85, GRM6, GRM8, H2BC11, H4C5, HACL2, HCCS, HCG4B, HES2, HNF1A, HOXC10, HS6ST1, HSPA4, HTRA2, HYDIN, IER5, IFNA14, IFNA4, IFT57, IL9R, INTS3,
ITFG2, KCNB2, KIAA1654, KIF25-AS1, KLF17P1, KLKB1, L3MBTL1, LAD1, LATS1, LCAT, LGMN, LIG4, LIMK2, LIN37, LINC00328, LINC01963, LMAN2, LOC100130741, LOC100131532, LOC100507630, LOC339290, LOC51145, LRRC2, MAB21L2, MAGEB1,
MAP2K5, MEGF8, MGAT1, MGAT3, MGAT5, MGC2889, MID2, MMACHC, MMP15, MMP24, MOK, MSH3, MTA1, MTERF3, MTMR8, MTUS2, MYB, MYH15, MYL4, NAP1L4, NCR2, NECTIN1, NFATC4, NFE2L1, NHLH2,
NMRK2, NOP16, NPR3, NPY4R, NR5A1, NSUN5P2, OAS2, OBI1, OCLM, PAIP2B, PAPOLA, PBOV1, PCDHGA8, PCDHGB5, PDCD11, PDCD6, PDX1, PELP1, PEX16, PHF8, PHOX2A, PIN4, PKNOX1, PLAAT2, PNPLA4,
POFUT2, POU4F3, PPCDC, PPM1E, PPP1R7, PPY2P, PRDM11, PREX2, PRMT8, PROCR, PRPF6, PRR14L, PSG11, PTGS2, PTPN14, PVT1, QTRT1, RAB11FIP3, RABEPK, RBM17, RBM22, RBM41, RC3H2, RNF40, RPL23A,
RPL37, RPL7A, RPS10, RPS15, RPS23, RREB1, RXRG, SAG, SCAP, SEC61B, SFI1, SH2D3C, SHC1, SLC24A1, SLC25A14, SLC25A5, SLC35A3, SLIRP, SLIT3, SMARCAL1, SNRK, SP4, SPAG11B, SPAG8, SSX1,
STK25, STMN3, TACR1, TAF1A, TAF1C, TAPBPL, TAS2R3, TBC1D8B, TCP11, TERF2, THRA, TIAM2, TKFC, TMEM208, TMEM238L, TPP2, TRAF5, TRAPPC12, TRIM15, TRIM3, TRIM45, TRIP11, TRMT1, TTLL4, UBC,
UBE2H, UFL1, UPF1, URB1, VEZT, WARS2, WIZ, WRNIP1, WSCD2, WWP2, YIPF6, ZC3H15, ZDHHC17, ZFP2, ZFYVE9, ZKSCAN3, ZKSCAN8, ZNF12, ZNF195, ZNF222, ZNF224, ZNF442, ZNF576, ZNF696, ZNF79

Down-regulated or lower (300):
RNF10, STRAP, CENPN, IGHMBP2, SNRPA1, H2BC13, PHTF1, AKR1C2, PYGB, CHST10, ACE2, KIR3DX1, FYB1, RPS6, B4GALT1, NOL11, HLA-F-AS1, SH3GL1, PHC2, JADE2, TLR8, FGF1, MYO10, SPX, SUZ12,
TTC21B, SCARB2, SLC14A2, SLC25A36, ASAP1-IT1, LOC100127972, E2F8, RPL21, PDGFB, AK2, PIGC, SAGE1, USP21, ALKBH4, RPL22, NEK4, LLGL1, PLAC4, SLC39A1, ALOX12, BFSP1, BAD, POLDIP3, PPP1R12A, SRSF10,
ABHD10, LGALS1, CMPK1, PPP1CC, FKBP15, MET, FNTB, SHMT1, AZI2, CATSPERG, FEV, AGFG1, PRMT5, MRPL48, RBM48, TIAM1, PYGL, SUOX, IL21, KRT38, CBL, SYT13, CSRP1, N4BP1, UNC13B,
CHRNB1, TLK2, BEAN1, PLOD1, TMCO1, PSMC3IP, NUP160, CHEK1, SUMO1, TNFSF8, CDC45, WDFY3, SGSH, HLA-DRB6, ADORA3, LENEP, ANKRD40, CNTLN, TNFRSF9, MBIP, IL19, MBL1P, IL4, YEATS2, PARP2,
MRPL49, CNOT1, COL4A1, INPP4A, PLSCR4, UTP20, ARK2N, TYRO3, TSPAN14, PAK1, PSMA7, NSL1, MPZL1, PRKY, ALDH3A2, APPBP2, ANKFY1, BUD31, COX16, ZNF197, ARF1, KLHL18, RBL1, ANXA7, TNFRSF12A,
FBXO42, SAP130, ISCA1, GFRA4, VDAC3, TCFL5, ADD2, SLC12A5, CCSER2, SNIP1, RAP2B, TRAM2, MATR3, SCNN1G, NDC1, TSPY1, PRAMEF11, DLX6, CDH7, LAPTM5, EEF1E1, ADPRH, CD81, DNAJC9, NMT2,
E2F4, PMF1, HAUS3, LILRA5, CD1B, NAAA, CD38, CACNA1A, IPO7, SERPINH1, BBS4, ANXA2P2, PSMB8, FECH, MXRA7, RGS11, PATZ1, ITIH4, TPI1, RPL6, UGCG, GTF3C4, FBXO7, PVR, ATP11A,
DNAJB12, HS3ST3B1, S100A6, WWTR1, TAAR3P, UBAP1, EFHD2, SLC5A7, TMEM14A, CEBPA, MBNL1, ANXA2P1, RRP7A, PRDM2, POU3F1, HSD17B11, MAP1LC3C, TNFAIP2, FOXD2, KCNC3, CDK4, KIF18B, FLOT1, URM1, CANT1,
ULK4, KIFC1, UMPS, FRMD4B, LIMD1, AKR1C3, HS2ST1, HTR3B, PEX5, NDUFA9, UBE2C, P2RY13, RAB2A, TRPM8, PPP6R3, METTL2B, ARHGAP11A, MRPS10, LMAN1, ITGB5, PRPS1L1, TACR2, UPK3A, BTN1A1, RIPK1,
APOL6, COTL1, GINS3, C2CD2L, ATP9B, MISP, RPL13A, MTMR3, NUP85, ETV6, ENDOU, DSCC1, NNMT, URB2, PUS7, ECM1, NKX6-1, CP, IER3, MAS1, NXT1, SEPTIN7, MAPK13, M6PR, CDCA8,
VRK3, RPA2, ZNF410, RGS17, CLDN18, CDC25A, PSMG2, COL4A2, GLE1, RRH, CDK10, CEP55, BZW1, GCNT2, CD3E, SUCLG2, RABL3, AKIRIN2-AS1, RCHY1, LLPH, RPS8, PSMD11, COX8A, NAA50, REEP4,
TRMO, CCT4, MCRS1, OR1A1, NR2F2, ELK4, SMARCD1, ACVR1B, RPL12, PTPRJ, MKLN1, KCNN1, LILRA6, HTR1A, SLC39A9, OR1D2, SLC9D1, TAPBP, MAP1B, HLA-DOA, TBX4, COG2, ONECUT2, GSAP, CDC27
